GPR65 knockdown 96h MCF7
Homo sapiens, Enrichr library L1000 Kinase and GPCR Perturbations

Set type: genes differentially expressed after knockdown, knockout, mutation or overexpression of the named gene
Resource: https://clue.io/

Up-regulated or higher (300):
ABCB9, ABI3BP, ACOX3, ACRV1, ACTL7A, ADAMTS8, ADCY10, ADRA1A, ADRB1, AKAP5, AMELY, ANGPTL7, ANKRD26, ANKRD7, ANKS1B, ANP32A-IT1, APPL1, ARFIP1, ARHGAP35, ASCL2, ASMTL-AS1, ASS1, ATF2, ATP2B3, ATP5MF,
ATPAF2, ATXN3L, B4GALT7, BBS9, BLTP3B, BPNT1, BRDT, BRSK2, BTBD7, BTF3P11, BTG4, CABP2, CACNA1G, CAMKK2, CAPN10, CAPN11, CARD9, CASP5, CCDC57, CCDC70, CCDC88C, CD101, CDADC1, CDK20, CDK3,
CDKL2, CDX4, CEP164, CHRNB4, CHRNE, CMA1, CMAS, CNGB3, COL14A1, CRX, CTAGE1, CTIF, CUL3, CUL4A, CYLC1, DCLK2, DDO, DDX49, DKFZP434C153, DKKL1, DLG1, DNAJC28, DR1, DRD3, DSTYK,
DYRK1B, EDDM3A, EEA1, EEF1G, EIF1B, ELP6, EXO5, FAM120C, FAM149B1, FETUB, FGF8, FLJ13224, FLT3LG, FOXB1, FOXL1, FOXP3, FRMD1, FRS2, FSTL4, FXR2, FZD8, GAS8-AS1, GCM2, GJD2, GLRA1,
GNA11, GNAT1, GOLGA8G, GOLIM4, GPATCH2L, GPBP1L1, GPR135, GPR31, GPR50, GRID2, GRIN2C, GRIP1, GRK4, GRM8, GSG1, GSS, GTPBP1, H2AC15, H2BC15, H3-4, H3C1, H4C13, HABP4, HCRTR2, HES2,
HIC1, HOXA6, HS3ST3B1, HSPA1L, HTR5A, HTR7P1, HYAL3, HYAL4, IBA57, IDUA, IFNA6, IGH, IGHV5-78, IMPG1, ITGB1, IVD, KCNC2, KCNK3, KCNQ4, KCNV2, KDM8, KIF17, KRT37, LDHAL6B, LINC00588,
LINC00837, LOC100130354, LOC100134713, LOC100294145, LOC389906, LOC441601, LOC51145, LOC644450, LOC730227, LPAR4, LRIT1, LTC4S, MAPK7, MCF2, METTL2B, MFAP3L, MFF, MIP, MORC1, MOS, MPIG6B, MPL, MROH7, MSH3, MTF1,
MTMR7, MUSK, MYO15B, NAG18, NECTIN1, NEUROD4, NFRKB, NHERF2, NME1, NOP14-AS1, NR2E3, NRIP2, OGG1, OPA3, OR2J2, OR7C1, OTUD4, OXR1, PAPOLG, PART1, PAX3, PCCB, PCDH11X, PCDHGC3, PCNX2,
PDE12, PDE6C, PDX1, PDZD7, PHF24, PIK3C3, PKNOX1, PLA2G2E, PLEKHA8P1, PLEKHH3, POU6F2, PPARA, PPP4R2, PRDM16, PRDM9, PRKN, PRM2, PTPN9, PYGO1, RAD21L1, RBMXL2, RMND5B, RNF2, RNF44, RPL13A,
RPL3, RPS15A, RUNX2, RXFP3, SCAND2P, SCARB1, SCN2B, SEMA3D, SEMA3F, SIGLEC8, SLC24A1, SLC4A7, SMG6, SNCG, SNX6, SOX12, SOX5, SP3P, SPATA31C2, SPATA31F2P, TACR1, TADA3, TAS2R8, TBC1D29P, TBX5,
TEF, TEX13A, TEX28, THRA, TMPRSS15, TMSB10, TNNI3K, TNP1, TNP2, TNR, TPT1, TRIM3, TRIO, TRMT13, TRPC5, TRPC7, TSBP1, TSKS, TSPY1, TTC9, TTTY2, TUT4, UBB, UBC, UBP1,
UBQLN3, ZBTB7A, ZC3HAV1, ZFTA, ZFX, ZHX3, ZNF132, ZNF141, ZNF214, ZNF355P, ZNF440, ZNF460, ZNF484, ZNF528, ZNF549, ZNF556, ZNF571, ZNF614, ZNF639, ZNF692, ZNF771, ZNF80, ZNF81, ZNF813, ZXDB

Down-regulated or lower (300):
AARS1, AATF, ABL2, ACTB, ACTR5, ADAM5, ADAM8, ADAMTS2, AFF2, AFTPH, AIPL1, AKAP3, ALX3, ANKRD55, ANXA2, AP4E1, AP5S1, APOL5, APOM, ARHGEF16, ASIC2, ATAD5, ATF7, BET1L, BMP10,
BMS1, C14ORF56, C1orf159, CABP5, CACNB1, CALM2, CARD14, CASP10, CATSPERB, CCDC33, CCDC71, CCN4, CCR9, CD207, CD3G, CD5, CDH9, CEP97, CHRNB3, CIB2, CLDN14, CLTCL1, CNR2, CRCP, CRHR1,
CRYBB2P1, CT55, CTTN, CUBN, CXCR1, CYTH4, DDR1-DT, DNAJA4, DOLPP1, DRD2, DRD5, EDA, EEF1B2, EIF3A, EIF4G2, EPB41, EPB41L5, ERN2, ESS2, F11, FAM153A, FCGR1A, FGF23, FHIP2B, FKBPL,
FLOT1, FLRT1, FOXA2, FRAS1, FTL, GAL3ST1, GFM1, GGTLC2, GH2, GHRHR, GLRA3, GNAT3, GNRHR, GP6, GPKOW, GPR12, GUCA1B, GUCY2D, H2BC13, HAO2, HAUS5, HCN4, HNF1A, HPS4, HSP90AA1,
HTATSF1, IFNA10, IL19, IL2, IL22, IL5RA, ILF3, ILRUN, INPP4A, IQCH, IRF4, KCNJ5, KCNMB2, KIAA0087, KIFC1, KIR2DL3, KIR2DS4, KIR3DL1, KIR3DL3, KLHL22, KLHL28, KNL1, KRT35, KRT36, KRT83,
KRT84, KRT85, KRTAP1-3, LAG3, LAMA4, LCOR, LILRB3, LINC01558, LINS1, LOC100287483, LOC729164, LOC79015, LRIG2, LRP2BP, LRRC37BP1, LTA, LZTR1, MAGEC3, MAML3, MAP3K14, MAP4K5, MBD2, MCHR1, MED27, MGC13053,
MSH4, MT4, MTERF4, MTOR, MYL1, MYL2, MYOZ3, MYRF, NAA35, NCOR2, NCR1, NDUFAF5, NEB, NFATC1, NFX1, NGDN, NHERF4, NHLH1, NOCT, NOX3, NPFFR1, NPVF, NPY2R, NQO2, OCRL,
OPN1SW, OPRM1, OR10H2, OR11A1, OR1E1, OR1F2P, OR1G1, OR2F2, OR2S2, OR3A3, OR7A17, ORC3, OXA1L, P2RY4, PAPPA2, PAX4, PBOV1, PCBP3, PCDHA9, PCDHB8, PCDHGA11, PCDHGB5, PDLIM2, PEX16, PNLIPRP1,
POLR1D, POLR2C, POU3F4, PPIA, PPP5C, PRDM5, PSMB1, PSMC3, PTPRB, R3HDM4, RAD51B, RAG2, RASGRF1, RBM34, RBMS2, REG1CP, RFC1, RFX3, RGS11, RGSL1, RIC8B, RIPOR1, RNASE1, RNASEL, RNGTT,
RPL13, RPL18, RPL29, RPS20, RPS6, SAP30BP, SEMA6B, SGCD, SH2D2A, SIX6, SLC1A7, SLC22A2, SLC25A30, SLC30A3, SLC34A1, SLC39A9, SLC5A2, SLC66A3, SLC67A1-AS, SLC7A4, SLC7A9, SLCO5A1, SNX29P2, SP4, SPHK1,
SPIN2A, SSUH2, SSX7, STAMBPL1, STRN3, SUGP1, TACR2, TADA2A, TAF9B, TAS2R13, TBCD, TBL3, TBX4, TCL6, TFIP11, TLE3, TMEM121, TOP3B, TOX4, TRAPPC9, TRIB3, TRIM15, TRIP11, TRMO, TRMT44,
TRNAU1AP, TRPC6, TSNAXIP1, TSPAN2, TUBA1C, TXNRD2, ULK4, USP29, VAC14, VENTX, VIPR2, WDR25, WDR76, WRNIP1, XIAP, YWHAH-AS1, ZC3H7B, ZDHHC6, ZFYVE9, ZIC4, ZNF157, ZNF165, ZNF221, ZNF384, ZNF500
